Organism: Homo sapiens
Source: CM4AI KOLF21J CRISPRi Gene Perturbation Atlas, Harmonizome

Up-regulated genes (216):
A1CF, ADAMDEC1, ADRA1A, AKAP1, ANGPTL3, ANKRD65, ANKS4B, APOA1, ARFGAP2, ARHGAP30, ARL14EPL, ARMCX5-GPRASP2, ASB12, ASCL5, ASGR2, ASIC3, ATP5MC2, B4GALNT1, BCL3, BEST1, C10orf90, C1orf174, C8G, C9, CABP7,
CAMK2A, CCR7, CDH15, CES4A, CFB, CFP, CHRND, CHST5, CIMIP5, CLEC1A, CNR1, COMTD1, CST11, CWC15, CYP2C19, DBX2, DDTL, DNMT3L, DOK7, DR1, DRD2, DRP2, DST, DUOXA2, DUSP8,
DYNAP, EFCC1, EMX2, ENTPD7, EPPIN, ESR1, ETV3L, FAM171A1, FAM228A, FAM90A1, FBXW4, FCAR, FGD2, FGF16, FGF5, FPR3, GAB3, GABARAP, GABRD, GALNT5, GARIN1B, GDF6, GH1, GH2, GJD2,
GLIPR1L2, GLIS3, GLMP, GNAT2, GPR12, GRAPL, GRM2, GSK3B, GVQW3, H1-6, HBA2, HBQ1, HDC, HERC6, HNF1A, HSF2, HUS1B, ID4, IL13, IL1B, IL26, IL2RB, ITGA11, ITGAL, ITGAX,
ITIH6, KAT7, KCNK2, KHDC1L, KIF13A, KL, KLK5, KRT80, LAX1, LCN15, LMOD3, LPAR1, LRRC52, LRRC56, LTB4R2, LZTS2, MAGEB3, MAN2C1, MATR3, MRPL11, MS4A15, MT1M, MTTP, MXRA5, MYF6,
MYH13, MYZAP, NDUFB3, NEIL3, NIPAL4, NKX6-3, NOBOX, NOG, NOX4, NPC2, NPFFR1, NPIPA1, NYX, OASL, OR56B2, P2RY2, P2RY6, PARP15, PARPBP, PAX5, PBOV1, PCDHB6, PCDHGA3, PCDHGB4, PDCD1,
PGR, PHB1, PKD1L1, PMP2, POLA2, PPP1R14D, PPP3R2, PPP6R2, PRDM1, PRDM6, PRG2, PSG6, PSMA7, PTGDR, PTGER4, PTP4A1, PTPN22, RASGRF1, RFXAP, RGS11, RGS8, RIOK3, RNASE6, RNASEH2A, ROPN1B,
SARDH, SDHB, SLC17A8, SLC2A2, SLC6A18, SLITRK6, SPDYE8, SUN3, TBC1D3L, TBXT, TDO2, TDRD15, TEX53, THSD8, TIGD6, TIMD4, TM9SF4, TMEM132C, TMEM263, TMEM272, TNFAIP6, TPSAB1, TRIM15, TRPM8, TUBB4B,
TXNDC9, UGT2A1, UGT2B17, UNC93A, VCX3A, VN1R1, VTCN1, WEE2, WFDC13, WFDC9, WNT9B, XYLB, YPEL1, ZNF106, ZNF346, ZPLD1

Silenced gene: POMT1
